CRCGN011_HEPG2_24H:I13
Homo sapiens, Harmonizome dataset Carcinogenome Chemical Perturbation Carcinogenicity Signatures

4,8-dihydroxy-2-quinolinecarboxylic acid 20.38 um perturbation at 24 h in HEPG2 (Carcinogenome)

Set type: small molecule perturbation
Association: gene-small molecule perturbation associations by differential expression of gene following small molecule perturbation
Measurement: gene expression by L1000 assay

Increased expression (176):
MLLT11, COQ8A, BTK, MAP7, P4HTM, GATA3, CGRRF1, GPATCH8, CSK, ALOX5AP, ITGB3BP, RPL39L, GLB1, HSPE1, EEF1E1, NDUFS4, SYNGAP1, GSTO1, DCTN3, TMED3, MFF, TRAM2, MZT2B, NDUFB2, CD37,
CBR3, SF3B5, KRT10, ITGAE, HMOX1, FAH, TIMM9, PPP2R3C, GOLT1B, RWDD1, BDH1, EVI2A, ZNHIT3, LYRM4, CETN3, HSPA14, SLN, EXOC1, GMFG, TIMM17B, UBE2D2, ARHGDIB, SNRPG, HINT1, DYNLL1,
FTL, CRH, RNASE6, ADAM9, HOPX, POLE2, NDUFB11, UQCR11, PECR, KRT7, PMAIP1, NDUFB6, VAMP8, RAB5IF, BGLAP, STX1A, MZT2A, SASH3, DUT, HDAC2, RPS19, ATP5ME, HPGDS, LSP1, BUD31,
EIF4A2, ASF1A, MTX2, HLA-DMB, ICAM3, RRS1, SLC38A6, PPP1R13B, RAB32, RPS27L, USP9Y, CKS2, ADRB2, CPAP, LYPLA1, RNF125, PSMA6, TMEM33, CKS1B, ADCY7, TRMT2B, ACYP2, MED23, DCP2, PFDN1,
SPAG16, SMARCAL1, DNAJC12, WFDC1, RAI14, NUP43, LOC124900388, NOP10, RLIG1, SNRPF, SNX3, RAB33A, SH3GL1, NXT1, MREG, LSM7, SDF2, TNFSF12, MAN1C1, COX7C, COMMD10, PMF1-BGLAP, CTBP2, TUBA4A, PDCD6,
CLOCK, CAPN1, DLK1, NME2, BID, INSM1, WDR11, SFXN3, MPC1, NDUFB7, GPX3, EIF1AY, ITGB2, LSM3, PSME3, RBX1, ARPC3, LAMTOR5, LSM2, SUB1, TYROBP, ATP5IF1, CTSC, ACTL6B, GNAI1,
RBPJ, NCF4, FUT3, NR2F1, BAD, USP2, NDUFB3, LRCH3, GYG1, KDM5D, NPPA, DCLRE1A, TZMP1, PPARG, DAB2, NME5, TBCB, MTMR14, LYRM1, GNE, RPL27, OAZ1, STAU2, YJU2, FCER1A,
RPL18A

Decreased expression (152):
CDC20, LDHD, IARS2, ST6GALNAC2, IFRD2, TBC1D31, IL23A, FCHO1, TRAP1, AIFM1, ACADVL, STAT1, NPDC1, CDKN2A, ZNF586, ZW10, RECQL4, BPHL, DFFB, ALDH1A1, TMEM115, MCOLN3, ABTB2, DDR1, MAPKBP1,
CAPN15, MICAL3, NAT9, ENPEP, PLOD3, DIXDC1, MSH5, PCSK5, MAP4K4, MACF1, ZPR1, APEH, SMARCD2, ARCN1, OSR2, NINL, SEMA3B, BLTP3B, SZT2, ODR4, KCTD3, TKFC, GPATCH2, ARID5B, KLHL12,
RAPGEF4, UQCRC1, DHX30, COQ6, RNF123, ECH1, TESK2, PAFAH1B2, MYO5C, RPS6KC1, SPTLC3, FBXL12, USP6NL, HCFC2, HADHA, ZNF276, MYCT1, ROBO1, FAN1, ATP4B, HEY2, AXIN1, FGFBP1, PAAF1, RAG2,
RBKS, SEMG2, YAP1, MYRIP, NLRX1, ATP1A4, LAS1L, SOX17, SCYL3, CNN1, STON1, BBS7, TKTL1, KIFC1, USPL1, SNX17, GPR161, WSB1, AIDA, ACOD1, TAF1A, ABCB7, MSANTD2, COL5A3, POLD1,
CXCL5, POLE, SMTN, JMJD4, ANPEP, EEF1AKMT3, CD200, PPT1, DLGAP3, COL9A1, GUCY2D, NDUFV1, ZNF672, NID1, RPAP2, REXO4, IL17B, FZD4, EDNRB, LOC124907090, GPR4, GREM1, PMPCA, MAGEA11, MFAP5,
CAPN10, CHEK1, FBXL6, UAP1L1, SERINC5, HOXC13, TGM4, CYP7A1, MICAL1, PLXNB3, PLA2G12A, HOXB8, ZNF232, EBLN2, NDST3, SDHD, DDB1, PKP1, IL36G, DMRT1, TMEM131L, MDFI, TNFRSF10D, CERS6, PIK3C2B,
SV2C, RBM41
